Organism: Mus musculus
Source: Enrichr library Gene Perturbations from GEO
Set type: genes differentially expressed after knockdown, knockout, mutation or overexpression of the named gene
Resource: http://www.ncbi.nlm.nih.gov/geo/

Up-regulated or higher (330):
Adamts4, Celf3, Alpl, Ccl8, Sfrp2, Cfap95, 2010107C10Rik, Asprv1, Lce1a1, Zmynd15, Kcnq3, Fcgr1, Ephx3, Rasl11a, Cxcr3, Il13ra2, Lrrc25, Trim55, Ccr7, Pitx1, Arl6ip5, Egr1, Cpxm1, Aldh1a3, Cma1,
Chst12, Dhh, Pdcd1, Inhbb, Cyp26b1, Retnlg, Cxcl1, Ms4a10, Krtap8-1, Lgi2, Atn1, 9530006C21Rik, Ssh1, Slc28a3, Sbsn, Mcpt4, Aebp1, Ifi44, Krt15, Wfdc12, Ifng, 9430047G12Rik, Ciita, Fam171a2, Crct1,
Deup1, Igkv13-84, AI854703, C130021H21Rik, Hoxd11, Aqp3, Gm12250, Csf2rb2, 5830400J07Rik, S100g, Cxcl9, H2-T24, Iigp1, Tbx21, Hba-a1, AU018091, Tgtp1, Ccl3, Il12rb1, Krt10, Inhba, Adamts6, Cblb, E030024N20Rik, Arhgdib,
A830091E24, Calhm6, Psapl1, Pirb, Atp10b, Pi16, Tap2, Slpi, Cxcl10, Midn, Igfbp5, Rab36, Trim29, Grifin, Krtap6-1, Clec10a, Krt14, Zc3h12a, Ttyh3, Pdcd1lg2, Il6, Areg, Gbp5, Cst7, Lars2,
Igkv1-117, Tap1, Nfe2, Osr1, Myh8, 5430416B10Rik, 6330407A03Rik, 2610027H17Rik, Spry4, C3ar1, Laptm5, Lcn2, Abcg1, Ccl24, Dapl1, Gata3, Adgrf1, Il12b, Nfkbie, Micall1, Trpv6, Arg1, Glis1, Ccr3, Cavin4,
Tnnt2, Dnah2, Eya1, Serpina3n, Krt6b, B130040O20Rik, Stat1, Timp2, Icam1, Mchr1, Gbp2b, Bst1, C2, Cysrt1, Zfp536, Sirpb1b, Wfdc21, Oasl2, Psmb9, Fxyd4, C530043K16Rik, Pag1, H2-DMa, Synpo2l, C6,
Acod1, Slc15a3, A630081D01Rik, Tnni2, H2-DMb1, 2900006A17Rik, St8sia5, Ubd, Egr2, Sypl2, Ddx23, Cd5l, Twist2, Selp, Psmb8, Stfa1, Ccl5, Bcat1, Gfod1, Nos2, Igh-VJ558, Zbp1, Igsf6, Irgm2, A430106A12Rik,
Lrg1, Gbp6, Slamf8, Gzmb, Napsa, Il1b, S100a9, Ltf, Krt4, Khdc1a, Serpina3g, Creb5, C3, Krt5, Krtap6-3, Clec1b, Nxpe5, Ces1c, Marco, 9030607L20Rik, Batf2, Adamts15, Or1e1f, Gapt, Krt78,
Rn28s1, Syt10, Mcpt2, Lgals7, Gzmc, Dio2, Kcnj16, C4b, Phyhip, Clca2, Bach1, Hoxd13, Tgfb1, Adss1, Plpp3, Mb, Cd274, Xdh, Atp1b2, Chil3, Nhsl3, Lypd3, Krtap16-3, Ehd3, Gpnmb,
Tgm1, Gbp3, Cxcl5, Hoxd10, Sprr1a, Pgam2, Pigt, Cpa3, Tnnt3, Gzma, Tcf7l1, 9230110I02Rik, Chrdl2, Clec4d, Stfa2l1, Pramel25, Padi4, Hcar2, Ifi47, Fn1, Sostdc1, Ubash3b, Gdap10, Cnfn, Ephb6,
Hk3, Ahdc1, Rtp4, Aqp5, Nfil3, Anpep, Sec14l4, Socs1, Ppbp, 4930539N22Rik, Il11, Casp14, Col1a1, 6030422H21Rik, Gbp8, Plec, Myh4, H2-Q8, Sult1e1, Hp, Slurp1, Mtss2, Sln, Has1, Pltp,
Stra6, Ido1, Igfbp4, Rspo3, Cma2, Cox6a2, Trav3-3, Dnase1l3, Sema7a, F10, Nr1i3, Arc, Cd8b1, Cd74, Lbp, H2-Ab1, H2-T13, Mcpt1, Fgd3, Foxc1, Lce1i, Sp110, Il18bp, 8030431J09Rik, Il2rg,
Serpina3f, Igtp, Gbp2, Gbp4, Tnnc2, Svopl, Tgm5, Lag3, Rgma, Lce3c, Krt71, Mmp3, Adam8, Tnrc18, Fcgr4, Unc5b, E130120C16Rik, Ccl19, Gbp7, Cdc42bpg, Cemip, Fscn1, Grn, Fabp6, 9630023C09Rik,
Gjd3, S100a8, 9530039L23Rik, Loricrin, Mafb

Down-regulated or lower (269):
Rnf32, Neil3, Tex12, Brca1, Hsd3b2, Epha6, Sox6os, Plekhd1os, Slc10a2, Dscc1, Vmn2r30, Spmip3, Mis18bp1, Crhbp, Cenpp, Nme4, Kif11, Kif12, Sntg1, Clec2e, Ambp, Crisp3, 4833415N18Rik, Ncaph, Spc24,
Ska1, Amn, Pbk, Cyp4f41-ps, Or2n1, Speer4d, A4gnt, Nox1, Kif20b, Ankle1, Pou2af3, Pax7, Ubash3a, Otc, Kif18a, 1600002D24Rik, Cyp2c66, Ms4a5, Sult1a1, Nusap1, Kcne2, Zfp759, Cdkn3, Ugt2b38, Gm3500,
Knstrn, Mki67, Greb1, Gm3696, Slco1c1, Tmigd1, Nts, Or5p72, Parpbp, Nupr1, Ugt2b37, Atf6b, Greb1l, Aadac, Mad2l1, Or7g30, 2610307P16Rik, Gm3604, Ugt2b5, Or2m13, Cdo1, Acbd7, Rad54b, Slc25a42, Ddx43,
Ckap2l, Tpd52l1, Ccna1, Or56b2, Top2a, Hc, Ccne2, Dpyd, Plscr1l1, Cdca3, Oip5, 9130227L01Rik, Dlgap5, Cth, Cenpu, 2200002J24Rik, Slc5a4a, Cenpw, Sptssb, Hells, Hapln4, Rad51ap1, Hsd3b1, Cftr, Oaz3,
Ubqln3, Cip2a, Ttk, AI503316, Ces3b, Zfp711, Azgp1, Cenpe, Lrriq3, Lrr1, Plg, Agr3, Arhgef39, Aqp12, Fignl1, Ccna2, Uba1y, Ercc6l, Gm1604a, Kcnc1, Tk1, Fancd2, Prap1, Gata4, F2,
A730082K24Rik, Ccdc192, Pimreg, C030014O09Rik, Ano2, 1810065E05Rik, Cldn2, Pof1b, 1810059H22Rik, Myl7, Adam18, Spag5, Cd320, Cfap299, Zfp947, Reg3g, Tbce, Gys2, D6Ertd527e, Cpn1, A230051N06Rik, Nxpe2, Hkdc1, Gpr6, Hes3,
Rps6ka6, Slc12a2, Slc13a1, Orc5, Etd, Zfp712, Ugt2b36, Cyp3a41a, Orc1, Pbld1, Ttc21a, 1700102J08Rik, Baat, Or7a39, 3110045C21Rik, Ugt2b35, Esco2, Spc25, Or2ag1, Kif15, Aurkc, Ces1g, Clhc1, Hmmr, Stra6l,
Angptl8, Aldob, BC055111, Hsd17b13, Chek1, Cenpk, Hsd3b3, Nags, Cyp2c55, Capsl, Tmed6, Ska3, Cdc25c, Nr2e3, Sds, Ccn3, Afm, Colec10, Ccdc198, Mia, Fzd9, Mttp, Bambi, Tfpi2, Dnai3,
Ckap2, Knl1, Tekt1, Rslcan18, Kcnip1, Ces1f, Astx6, Vsig2, Tdrd12, Fancb, Gsta3, Dmrta1, Abca16, Or52h1, Ca1, Snhg5, Pkdrej, Mmp7, Ctxn3, Smok2a, Sapcd2, Smok4a, Prkg2, Or3a1b, Kiss1,
Lrat, Defb37, Mastl, Vmn1r-ps103, Plut, Tmem69, Reg3b, Vmn1r231, Ccnb1, Sis, Shcbp1, Depdc1a, Slc22a1, Polq, Akr1c18, Abca12, Tff2, Efcab11, Syce2, Aspm, Hmgcs2, Zfp85, Tas1r3, Cyp2c65, Prlr,
Ces1e, Slc17a4, Aspg, 4930458B22Rik, Fabp2, Pdzd7, Or11i1, Alb, Rptoros, Mep1a, Slc51a, Hsd3b6, Abcg2, Dctd, Slc3a1, Lgr5, Aldh1a1, Cthrc1, Akr1c19

Set: Atf6b KO mouse GSE35651 sample 2660
Study: GSE35651
